Set: DEK
Species: Homo sapiens
Database: Harmonizome dataset CM4AI KOLF21J CRISPRi Gene Perturbation Atlas
Description: DEK proto-oncogene. This gene encodes a protein with one SAP domain. This protein binds to cruciform and superhelical DNA and induces positive supercoils into closed circular DNA, and is also involved in splice site selection during mRNA processing. Chromosomal aberrations involving this region, increased expression of this gene, and the presence of antibodies against this protein are all associated with various diseases. Two transcript variants encoding different isoforms have been found for this gene. [provided by RefSeq, Sep 2008] (NCBI Entrez Gene Database, 7913)
Set type: gene perturbation
Association: gene-gene perturbation associations by differential expression of gene A following perturbation of gene B
Measurement: gene expression by RNA-seq

Increased expression (253):
GDNF, ALX1, NT5C1B, CPO, SCNN1D, ABCC9, PTCRA, COLEC10, GALNT15, MAP3K7CL, C6orf58, POTEF, PTH1R, SCN2B, ITGAL, PLSCR2, ISLR2, SMIM31, PLA2G5, SMIM22, CACNG3, CPLX4, PCDHGB3, FAM156B, CAMP,
THEMIS, UCP1, ROBO4, SHC2, GJB5, CDKN2B, TMEM191B, SCG2, PDIA2, OR10A4, IL5RA, GPR55, CXorf65, LILRB3, SCNN1G, GNG13, COL15A1, ATOH8, PRDM13, GJB2, GALR3, RAC2, NWD2, FGF6, SHE,
CCDC38, DLX4, NUGGC, MYOM3, UNC45B, PTGER1, C2orf80, MS4A14, LCN12, UBA7, RGPD3, NR2F1, DPEP2NB, VN1R2, SPATA31C2, FMO3, IQCF1, ACSL5, TNFSF8, FCMR, KHDC1L, ACE2, LGSN, VN1R1, PNLIPRP1,
CLDN14, CFAP97D2, SRARP, H3C13, CIBAR2, CFAP107, CATSPERZ, GUCY1A1, SMIM38, DERPC, LINGO4, MFRP, FGFBP2, GKN1, SRL, LOC124901449, ZACN, CSRP3, TXLNB, CEMP1, ASB15, PRB4, TREM2, CHRNG, FAM3D,
OR2A25, ACOT4, PIWIL3, ADGRG1, MSX2, TMEM235, IL31RA, TRIM67, PANX2, PCDHB11, MTNR1B, CAPN14, AKR7L, SPDEF, OR13A1, VNN2, CTAGE4, DHX15, CDHR2, RNASE10, GOLGA6C, HAVCR1, SPINK9, DQX1, NOG,
NACA2, ZNF679, FCN3, CHRFAM7A, RANBP3L, PLA2G4D, TBPL2, NGB, LRCOL1, OSM, PAGE2, EVPLL, TMEM31, TAGAP, IBSP, MYH7B, MOBP, SLC25A31, SFTA2, DMRTB1, DLX3, TH, TF, LMOD2, KISS1,
PDZRN4, KLK15, FBXO40, EBF2, LRRC15, ITGB2, BCL2A1, TEX36, LANCL3, BPIFC, FUT3, PADI1, SLX1B, SLX1A, ZNF534, WFDC10A, TGM5, AQP1, ITPKA, ABCD2, SPNS3, ACTR3C, CSF3R, NUTM2F, MAEL,
WFDC13, LPAR5, SPINT4, PSORS1C2, PLGLB2, NPC1, GRK7, GPR82, CRHR2, TNMD, CFAP126, MRPS25, DYNLT3, SOX10, KHSRP, MITF, MXRA5, CYP2F1, BNC1, ZNF441, PLPPR1, POLN, B3GNT3, SCNN1A, RNF138,
AZGP1, MUC1, ADAMTSL2, FTL, POFUT1, KIF26A, PSEN1, SHFL, MAN1A2, FOXN2, PRKDC, HIPK3, SAMD1, SPRED2, MED13, ADAMTS3, CPNE3, COG3, NAP1L3, GALNT13, RANBP9, ATP8A1, SLC25A35, VWA1, SPAG1,
CPA6, GAS7, ZNF672, C1QTNF4, LRP4, ZDHHC17, DCAF8, PBX3, PTPRG, KBTBD8, INTS3, NICOL1, NUP210L, ANKRD40, PCYOX1L, BCHE, TRIM2, WAS, TRIQK, CEMIP2, TMEM37, NAGLU, PLEKHG2, TOMM34, ADAMTS19,
NUP160, CRYBG1, GXYLT1

Decreased expression (120):
- DEK (DEK proto-oncogene)
- CDHR1 (cadherin related family member 1)
- SCUBE3 (signal peptide, CUB domain and EGF like domain containing 3)
- NHP2 (NHP2 ribonucleoprotein)
- GJD3 (gap junction protein delta 3)
- MIXL1 (Mix paired-like homeobox)
- SYT15 (synaptotagmin 15)
- MMRN2 (multimerin 2)
- ASCL2 (achaete-scute family bHLH transcription factor 2)
- CLNK (cytokine dependent hematopoietic cell linker)
- MAP6D1 (MAP6 domain containing 1)
- FRMPD1 (FERM and PDZ domain containing 1)
- AGBL4 (AGBL carboxypeptidase 4)
- SIM1 (SIM bHLH transcription factor 1)
- EPOP (elongin BC and polycomb repressive complex 2 associated protein)
- MIP (major intrinsic protein of lens fiber)
- LRRC66 (leucine rich repeat containing 66)
- TOR4A (torsin family 4 member A)
- NOD2 (nucleotide binding oligomerization domain containing 2)
- PEAR1 (platelet endothelial aggregation receptor 1)
- ADAMTS9 (ADAM metallopeptidase with thrombospondin type 1 motif 9)
- KDM3A (lysine demethylase 3A)
- SLC16A6 (solute carrier family 16 member 6)
- ASB18 (ankyrin repeat and SOCS box containing 18)
- MID2 (midline 2)
- ZNF98 (zinc finger protein 98)
- TDRD5 (tudor domain containing 5)
- RGPD1 (RANBP2 like and GRIP domain containing 1)
- CD48 (CD48 molecule)
- CD1D (CD1d molecule)
- MINAR1 (membrane integral NOTCH2 associated receptor 1)
- IL17REL (interleukin 17 receptor E like)
- LYL1 (LYL1 basic helix-loop-helix family member)
- DEFB131B (defensin beta 131B)
- C13orf42 (chromosome 13 open reading frame 42)
- ZGLP1 (zinc finger GATA like protein 1)
- AGAP5 (ArfGAP with GTPase domain, ankyrin repeat and PH domain 5)
- MINAR2 (membrane integral NOTCH2 associated receptor 2)
- LRRIQ3 (leucine rich repeats and IQ motif containing 3)
- PCDHGA1 (protocadherin gamma subfamily A, 1)
- CCDC177 (coiled-coil domain containing 177)
- CASQ1 (calsequestrin 1)
- GFI1B (growth factor independent 1B transcriptional repressor)
- PSD (pleckstrin and Sec7 domain containing)
- STRC (stereocilin)
- LPCAT1 (lysophosphatidylcholine acyltransferase 1)
- C1QTNF2 (C1q and TNF related 2)
- ECE2 (endothelin converting enzyme 2)
- OR2AG2 (olfactory receptor family 2 subfamily AG member 2)
- DNAJC18 (DnaJ heat shock protein family (Hsp40) member C18)
- NUP107 (nucleoporin 107)
- ANKS1A (ankyrin repeat and sterile alpha motif domain containing 1A)
- HNF4G (hepatocyte nuclear factor 4 gamma)
- NOS3 (nitric oxide synthase 3)
- H4C6 (H4 clustered histone 6)
- H3C1 (H3 clustered histone 1)
- KCNS1 (potassium voltage-gated channel modifier subfamily S member 1)
- SPRY2 (sprouty RTK signaling antagonist 2)
- ATG101 (autophagy related 101)
- SLX9 (SLX9 ribosome biogenesis factor)
- DMKN (dermokine)
- IGF2BP1 (insulin like growth factor 2 mRNA binding protein 1)
- ITSN2 (intersectin 2)
- IGSF21 (immunoglobin superfamily member 21)
- CHCHD10 (coiled-coil-helix-coiled-coil-helix domain containing 10)
- SARS1 (seryl-tRNA synthetase 1)
- COX20 (cytochrome c oxidase assembly factor COX20)
- GDA (guanine deaminase)
- IFNGR1 (interferon gamma receptor 1)
- PLS3 (plastin 3)
- PLAAT5 (phospholipase A and acyltransferase 5)
- PPP2CA (protein phosphatase 2 catalytic subunit alpha)
- VTI1A (vesicle transport through interaction with t-SNAREs 1A)
- FSAF1 (40S small subunit processome assembly factor 1)
- VPS18 (VPS18 core subunit of CORVET and HOPS complexes)
- CUTC (cutC copper transporter)
- PRPF6 (pre-mRNA processing factor 6)
- MSX1 (msh homeobox 1)
- KIRREL1 (kirre like nephrin family adhesion molecule 1)
- LYSET (lysosomal enzyme trafficking factor)
- SETD9 (SET domain containing 9)
- CPT1C (carnitine palmitoyltransferase 1C)
- MLH1 (mutL homolog 1)
- C20orf203 (chromosome 20 open reading frame 203)
- TMT1B (thiol methyltransferase 1B)
- TNFAIP6 (TNF alpha induced protein 6)
- EDC4 (enhancer of mRNA decapping 4)
- HIPK2 (homeodomain interacting protein kinase 2)
- ZNF488 (zinc finger protein 488)
- SLC44A2 (solute carrier family 44 member 2 (CTL2 blood group))
- S1PR1 (sphingosine-1-phosphate receptor 1)
- ABCB1 (ATP binding cassette subfamily B member 1)
- COQ2 (coenzyme Q2, polyprenyltransferase)
- PYCR3 (pyrroline-5-carboxylate reductase 3)
- PDGFRB (platelet derived growth factor receptor beta)
- ENTPD2 (ectonucleoside triphosphate diphosphohydrolase 2)
- ARSI (arylsulfatase family member I)
- HLA-DQB1 (major histocompatibility complex, class II, DQ beta 1)
- PYGB (glycogen phosphorylase B)
- IQGAP3 (IQ motif containing GTPase activating protein 3)
- BTD (biotinidase)
- TUSC3 (tumor suppressor candidate 3)
- GORASP1 (golgi reassembly stacking protein 1)
- NOC2L (NOC2 like nucleolar associated transcriptional repressor)
- TNPO3 (transportin 3)
- PEA15 (proliferation and apoptosis adaptor protein 15)
- FRMPD4 (FERM and PDZ domain containing 4)
- INA (internexin neuronal intermediate filament protein alpha)
- ZDHHC13 (zDHHC palmitoyltransferase 13)
- TINCR (TINCR ubiquitin domain containing)
- ZSCAN25 (zinc finger and SCAN domain containing 25)
- ST8SIA5 (ST8 alpha-N-acetyl-neuraminide alpha-2,8-sialyltransferase 5)
- COPS4 (COP9 signalosome subunit 4)
- LIMK2 (LIM domain kinase 2)
- WBP1L (WW domain binding protein 1 like)
- ALS2CL (ALS2 C-terminal like)
- BECN1 (beclin 1)
- CRIPTO (cripto, EGF-CFC family member)
- PRRG2 (proline rich and Gla domain 2)
- MSANTD4 (Myb/SANT DNA binding domain containing 4 with coiled-coils)
